# BRD-K22010301_-666_HT29_6.0_h_10.0_um

Organism: Homo sapiens
Source: Harmonizome dataset LINCS L1000 CMAP Signatures of Differentially Expressed Genes for Small Molecules
Set type: small molecule perturbation
Association: gene-small molecule associations by differential expression of gene following small molecule perturbation
Measurement: gene expression by L1000 assay

Increased expression (26):
- AKR1C1 (aldo-keto reductase family 1 member C1)
- RAP1GAP (RAP1 GTPase activating protein)
- HMOX1 (heme oxygenase 1)
- ABCB6 (ATP binding cassette subfamily B member 6 (LAN blood group))
- MME (membrane metalloendopeptidase)
- ME1 (malic enzyme 1)
- BAG3 (BAG cochaperone 3)
- GCLM (glutamate-cysteine ligase modifier subunit)
- CBR3 (carbonyl reductase 3)
- TXNRD1 (thioredoxin reductase 1)
- NRIP3 (nuclear receptor interacting protein 3)
- PGD (phosphogluconate dehydrogenase)
- LAPTM4B (lysosomal protein transmembrane 4 beta)
- 1060P11.3
- PHTF2 (putative homeodomain transcription factor 2)
- MSMO1 (methylsterol monooxygenase 1)
- OAT (ornithine aminotransferase)
- NQO1 (NAD(P)H quinone dehydrogenase 1)
- HMGCS1 (3-hydroxy-3-methylglutaryl-CoA synthase 1)
- AKR1C3 (aldo-keto reductase family 1 member C3)
- SFN (stratifin)
- CLU (clusterin)
- AKR1C2 (aldo-keto reductase family 1 member C2)
- UGDH (UDP-glucose 6-dehydrogenase)
- SQLE (squalene epoxidase)
- G6PD (glucose-6-phosphate dehydrogenase)

Decreased expression (28):
WNT5A CCN2 SFRP1 ASS1 SCEL CITED2 EREG FGFR2 EDNRA FOXG1 RAB25 S100A8 TCN1 S100A9 TRIM2 RRAGD SEMA3B RASA1 MGP CDC42EP3 VSNL1 EPB41L4B KCNN4 CDC20 TFAP2B
RRS1 MDFIC ENC1
